GSE130437 2 V 1 PALBOCICLIB HUMAN
Homo sapiens, Enrichr library RummaGEO DrugPerturbations 2025

Study: GSE130437
Set type: genes differentially expressed after treatment with a drug or compound
Resource: https://rummageo.com/

Up-regulated or higher (705):
TMEM45A, ANXA2, LMO4, RSPH1, NOX5, CHI3L2, TRMT9B, VCX, SESN3, CREB3L1, NRBP2, KLK1, OPRL1, UBE2I, MAP1LC3A, HERC5, CPNE4, CD63, UBE2H, FERMT1, RTN1, SAMD9, EOMES, YPEL5, ELP2,
MYL12A, PPM1K, FBXL7, DDX60, CNTNAP2, KIAA1671, ZNF165, PLSCR1, PRR15, AUTS2, SLC17A7, SLC35F3, RSAD2, IRF9, LASP1, RGS6, XG, ZNF439, EHF, SELPLG, SDC2, LIPH, BNIP5, SERPINA9, CLTRN,
SLC22A1, LTF, SCART1, STOM, GSE1, FKBP10, KRABD1, ZNRF3, KRT4, STK17A, CARD16, CNGB3, APOL1, GSTM2, ZNFX1, ADAMTS9, SSTR1, CXCL9, SELENOP, GATM, SAMHD1, KCTD6, RNASE4, FBXL16, RBMS2,
BCL6, PNMA8B, RSL24D1, EZR, SPRR3, MAMLD1, ZFYVE21, CAMK2D, WEE2, MKRN1, HDX, UBE2E2, SELENOW, PMP22, IL15, PARP3, TRIM10, AFF3, IYD, NFIA, EPYC, PEX7, GPR158, DNAH2, SLC25A20,
DNAAF11, ZNF727, HFM1, ITGA7, EPG5, ASCL1, ITGA1, PCDH10, CCL20, SLC22A15, PDE1A, ERV3-1, SACS, ATP12A, ERBB4, TRANK1, PLCL1, PTPRD, TCL1B, SEC14L3, GLRB, ARHGAP31, KRT81, COXFA4L3, RIGI,
ALDH3B2, TNFAIP3, KIF6, HLA-B, TMEM140, MEIKIN, HNF4G, HOXC10, STK31, TRIM22, SLC37A3, CALHM6, IL18, BACE2, FAM171A1, ADAR, LAMP1, TLCD2, KIF1A, CST2, KLHL13, KLK8, TSPYL2, SLC16A4, MAGEC2,
POTEI, KIAA1549, FRY, PWP1, GBP1, TMOD2, MAP1LC3B, BNIPL, MUC1, SPINK5, DDIT4, TGM3, TMEM178B, PRR23D2, TNIK, LAMC1, TIAM1, MCTP2, NOL4L, LRRC46, BTNL9, HERC6, AP3B2, MYO5A, LRATD1,
PTPRN2, LRP12, OAS3, OPTN, STX11, PPP1R36, BDKRB2, RAI14, RHBDL2, NAV1, TFAP2E, NPIPA3, PIK3IP1, BPIFB1, ANO7, CA13, ZNF320, STAT3, SPRY1, LDAF1, OPN3, UBXN10, WASHC5, PSD3, AHNAK2,
SLC2A10, DDX60L, ACKR2, IRF6, ENOX1, HOXC9, SOX11, GPR155, IFIT2, ZNF300, GBA3, EFS, PARP14, CA5B, RMDN1, AKAP5, SPTLC3, CMPK2, PARP8, KCND3, EPPK1, CISH, PARP9, BST2, KDM4A,
RNF213, LIMCH1, PLAT, TRHR, WASHC2A, TNFRSF19, ZFP37, DEFB126, EPB41L4A, PPP1R3C, SEMA3E, DOCK11, STEAP4, TTLL9, MAB21L4, QPRT, UBE2F, CIMAP3, PTPRB, SP100, ZNF503, SH3PXD2A, MUC6, ABCC6, TMCC3,
NPL, IMMP2L, LMO2, CDR2, GRAMD2A, STAT6, MOV10L1, BMP8A, VEGFA, CDK14, RAB40B, GHR, MAP1B, H3-7, ZFP36, TSPYL5, SRRM2, ZNF662, SLC13A2, LCE1F, SKAP1, CTSO, QPCT, KCNK6, INAVA,
EPS8L3, FOS, TCHHL1, ECM1, TP53TG3F, HOXB4, S100A9, AKR1B10, NXF3, TFG, PSMB9, ENY2, SACK1A, PRKCSH, UGT2B17, SPAM1, PKIB, PINK1, IFI6, KLF8, ITM2C, AMPH, PSPC1, DNAI1, VWA5A,
KCNMA1, GSDMB, OASL, RNF144B, RSPH3, ATP8A1, PARVA, MAFF, NBPF1, ATP8B2, CKMT1B, TP53INP1, TMEM63C, NFKBIZ, NIBAN1, OLFML3, CAPN2, CFAP20DC, CDH23, OAS1, RORC, BMP8B, WWC3, EYA1, PRRG1,
FAIM2, ERBB3, LRRN1, LYSMD2, AREG, FKBP9, MAP7D2, MAP3K12, GRHL3, GMNN, MAGEA1, ADGRF4, UBA7, RAI2, COL12A1, EFNB3, HLA-DQA2, VPS33A, MMAA, GRM8, SIAH3, DENND2C, TDO2, HMGCS2, PRUNE2,
DCUN1D3, SERPINA3, PTK6, DNAAF1, GPNMB, H2BC21, WASHC3, SAP18, RCAN3, CBX4, RCN1, HLA-DRB1, UGT2B15, IGSF11, TRIB1, DGLUCY, B4GALT5, APOL2, ARHGEF38, EYA4, TRDN, ADAMTS15, MX2, LAMB1, STAT2,
DQX1, NES, NFIX, BHLHE41, SMIM30, SPATA17, PARM1, ARF3, NIPAL2, C1orf115, FAM162A, CTSS, TTC9, RIDA, SLC39A6, MYO15A, CDA, CKMT1A, SYT17, TUBA1A, SLFN5, CXCL10, ANG, BMP2, SLC26A5,
ATG9B, WASHC2C, CYP1A1, CD8A, INSIG2, CSRNP2, MEF2C, MUCL1, PRSS2, RIOX2, COLEC12, LRATD2, LUM, FAM227B, TRIM69, LCN2, ABCA13, GUCY1B1, DLX2, ABCG1, LHX6, ANKH, C2orf66, EFCAB13, LIMK2,
HIGD1A, KIF5C, NPIPA8, PLAGL1, IRF1, ZNF396, STS, ADRB1, PPP1R15A, SMKR1, ZMYND15, FAM229A, IFIT5, ACSS1, AHCYL2, STAT5A, DNAJC22, RIBC1, ZMYND8, ESD, ATP6V1G1, TMEM229B, DNAH5, SH2D2A, XAF1,
SGPP2, ATL1, GABRA3, VPS13D, KLHL35, MARCHF8, NEK10, SDR16C5, PDZRN3, GOLM1, KLF4, CHMP4B, PARP12, LY6H, SLC25A18, ERMARD, NFASC, SLIT3, ZNF365, UBD, EME2, GABBR2, MACF1, TMBIM1, TPRG1L,
NUDT10, LEO1, CDC14A, GALNT15, TP53INP2, SLC24A1, GREP1, DTX3L, FRMD4B, IGSF3, MPIG6B, APOL6, MYO10, SLC12A6, ARFGAP3, ATP6V1C2, CHSY3, PROS1, IL20RB, SCEL, CELF3, DNAH8, OTUB2, ATP13A4, NTNG2,
GP2, IL23A, BMPR1B, IFI44L, LRP2, HOXC11, SQLE, SYN1, WLS, GIPR, PAQR7, SP6, HLA-DRA, LRRC52, XKR7, TEAD2, KLHL29, UGT2B10, GNAI1, ATP10D, NSMCE2, PLSCR4, DTWD1, PLA2G4C, HLA-DRB5,
NBPF8, KIAA0040, MFAP3L, PTAFR, CRYBG3, B2M, RAB6B, ERAP1, ID1, ATOSA, LEF1, NELL2, BTC, GPR179, DNAJC12, ZIM3, B4GALT1, DHRS3, NMNAT2, SPOCK1, PEG10, CAPN8, FEZF1, FAM135A, GABBR1,
CPQ, NLRP4, NUCB2, C4A, KISS1R, USP18, ZNF516, SCGN, IL1RN, OTULINL, GLTP, KCTD10, ANGPT1, RAB3B, FAM114A1, TRIM38, ZBTB47, CTHRC1, YPEL2, CHMP1B, OAS2, ATG16L1, KLF13, NPIPB15, TYW2,
MPZ, RRAGD, ARHGAP9, ALDH1A3, ALCAM, FGF12, EEF1AKMT1, CNTN3, B3GALT5, SHROOM3, SHFL, LGALS3, SYNGR3, RAB19, CACNA2D1, MARCKS, TNFSF13, MYL12B, GUCY1A1, CFAP92, DUSP12, BTN3A3, SOX21, CLDN1, CEACAM1,
FBXO32, ARMCX2, C12orf56, ULBP2, ACVR2A, LRCH1, FAR2, HHIPL2, ADD3, SLC13A3, PTP4A3, PTPRH, CFB, CCNB3, OR2A7, KMO, KLHL7, FAXDC2, NSG2, NECTIN4, KCNC2, PXMP2, IGFBP3, MYD88, CAPN9,
TEX13C, DIDO1, KIFAP3, KAZALD1, LRRC37A3, DTX4, BHLHE40, SYBU, LRRC63, PLAAT4, ACTL8, NOTCH2, IFIT3, CCL22, GCNT2, PXK, CHRNB1, PTCH1, IFI44, TNFSF9, ORM1, MPG, PPP4R3C, LGALS9C, ELAVL3,
PLXNC1, ZNF816-ZNF321P, TNFSF10, CTNND2, SCML1, TRIM21, TMEM139, H4C15, TRPV6, KDELR3, VPREB3, DAPP1, CFAP161, S100A8, KRTAP4-1, CYP8B1, SLC1A1, BEX4, ST6GAL1, SLC17A5, PLPP1, TACSTD2, CNBD1, RBM11, HLA-DOB,
SNED1, ZNF888, MYMX, SLC38A1, AARD, TMEM179, BCAS1, CDK7, UBE2L6, FAM133A, C14orf132, SPOCD1, NDUFV2, IFIH1, SLC8A2, CASP4, S100A6, MARF1, MSLN, NLGN4X, ARSJ, BID, DDO, RAB37, HDHD2,
LGALS3BP, RGS22, SPATA6, IFIT1, ADGRF1

Down-regulated or lower (803):
BRD3, JAK1, SEC11A, PSMA4, TCEAL6, B4GALNT1, PIGN, ARL3, ADI1, KALRN, DENND5A, B3GALNT1, DKK1, CARMIL1, ADGRG5, ANKRD18B, ARID5B, ACTL6A, DGCR8, ANP32A, CEP57, NECAB1, TEF, E2F1, DIAPH1,
DHDDS, RFC5, ZNF512, MEX3C, PHF5A, SLC7A6OS, DSCAM, TOR1A, ZBTB26, RNF141, ZKSCAN5, SKA1, ERCC6L, PPP1R12B, IGDCC3, ATP6V0A1, CDK5RAP2, NUDT5, NEMP2, RNF43, CHAF1A, MLLT3, PSMD7, MRPL9, LYPD1,
CA2, UBTF, SSRP1, JARID2, XPC, UBR7, MKRN2, CELF1, POLR1A, SLC7A1, NCOR1, CALML4, UGT1A6, ATRNL1, HNRNPUL1, CHEK1, UGGT1, TBL1X, CENPF, WWOX, MAPKAP1, TATDN2, M6PR, CENPI, CD44,
TXNL4B, GALNT6, ZBTB2, CSNK1G1, CCNA2, CTNNA1, RABGAP1, CYP51A1, TLE4, FRMD6, PSMC5, FAM168A, IL18BP, OXNAD1, GINS2, FCHSD2, SMC4, CBL, TPM1, FARP1, MTMR1, CORO1C, TMEM97, MICAL2, ZNF234,
CDKN3, TOR1B, PHF19, PHLPP1, CASC3, NRCAM, EAF1, CNIH2, CCDC117, AGBL1, DYNC1LI1, AHCYL1, SLC16A9, GLE1, SNX27, ANKIB1, LITAF, CD55, ALDH6A1, ITPR2, PRPF38A, DNMT3B, ATP8A2, MED21, ZNF45,
UBA5, YBX3, E2F8, ARL17B, RGS16, DIDO1, OSBPL10, ZXDB, HYI, KLHL4, CHPT1, CIP2A, ABCG2, ZNF559, SLCO3A1, LMTK2, SRSF7, CDKN2C, PSMC3IP, GOSR2, CENPV, PRSS53, CDH15, SEPHS1, PRKD1,
MTOR, SLC25A5, MRPS18C, MBD1, CHAF1B, CTNNB1, ARPC1A, ZNF549, SYDE2, KDM2A, INSYN2A, SIN3A, NRARP, PALLD, HMGB2, TULP3, HLTF, GREB1L, TAF5L, DHX40, CTSZ, LRRC59, CDCA7L, EED, VPS4B,
AK1, STXBP5, CBX1, SIN3B, CMTM6, HACD2, YTHDF1, BIRC5, TOP2A, MGST1, HNRNPL, SAE1, PHF12, SKIC8, CDCA2, COX7B, MYO1E, CDK2, PPFIA1, ESR1, CNOT10, ZNF860, EML5, KLF12, TFAP2A,
TEX14, LSG1, RBMX, TRIM37, KCNJ3, EEF1B2, SLC23A1, SNF8, RNF152, SUMO2, GPR19, CTSH, FBXW2, SH3KBP1, RSRC1, FKBP4, SKA2, RANBP1, SULF1, SLC4A10, PRC1, TBC1D5, WIPF1, SRRD, TPX2,
EIF2A, BRCA1, SLC16A14, SLC1A2, KIF20B, NELFCD, WDR73, TCF19, PLK4, IL13RA1, JAG1, CWF19L2, CFAP20, CKAP5, TET2, NHSL1, APLP2, KANK2, UBQLN2, BOD1, ICMT, MRPL46, NUDT16, PSME3, RHOBTB3,
KNL1, SAAL1, ADAT1, FRK, PHLDA1, TGOLN2, RDX, SLC25A15, SNRNP200, CENPO, FBXO21, ECT2, CEP78, WDR48, TIPIN, U2AF1, HNRNPA1, TIFA, NDC1, ZNF197, SIPA1L1, TSTD2, SPC24, DIS3L, MTCH2,
EXOSC2, GATA2, CPSF7, TAB2, GAPVD1, CCNY, NR1D2, EPS8, RRP1B, PLOD2, CYB5D1, PHF8, MYO5B, ATP8B1, ZNF22, RBBP5, LRP8, GPSM2, PEAK1, NCBP1, PSMD2, MAGT1, FKBP5, KDELR2, BAMBI,
NCOA3, ZNF3, EPB41L4B, FANCD2, SLC16A2, TPM4, EIF4A1, GID8, ZNF101, CPSF2, NCAPG, FANCB, METTL16, ASRGL1, NUP214, PANK1, SOAT2, PCDHB3, DNM1, SRP68, CDCA5, BUB3, MTHFD1, STT3B, HACD3,
USP13, MKI67, PKP4, RPA3, RAB33B, PSMC3, NEK9, COPS4, WDR27, MALRD1, QRSL1, TPD52L1, PITPNC1, RPL32, DHX8, MPP3, PRPS2, CTNNAL1, WBP11, ACO1, GMPS, H1-0, MAP2K1, ENTREP1, CDKN1B,
TNS3, IDH2, OGT, S1PR3, CEP152, ACKR3, CGAS, SLC6A14, CHN1, ITSN1, DNMT1, BMAL2, ZFP36L2, RBP7, HMCN1, UNK, PPME1, GPN3, WDHD1, C21orf58, PTGES, TFDP1, FOXJ2, FRMD4A, FTSJ3,
ABCA1, CENPK, DCLRE1B, GPATCH11, ZNF41, RIC1, STIL, GFRA1, RPL12, MCM4, NEDD4L, PRIMA1, PKP1, DOCK8, MMS22L, CLASP2, DENND4A, SF3B3, PPP6C, HJURP, QTRT2, SUSD1, RBM12, CCDC43, IPO8,
MESD, SACK1B, GK, SMURF2, EPB41L2, KSR1, PSMD11, RNF121, CNTLN, SSH2, ANKRD28, DUSP5, CCT4, ARCN1, FN3KRP, CDCA7, SUV39H2, CWC27, VEZF1, RTL9, ARHGAP36, COPG2, TIMM8A, SHISA2, NFATC3,
AMOTL2, SETD5, EIF3L, RNF150, PRPF38B, PLK2, SUGP2, SCIN, TMEM185A, NCAPD2, UNG, MLEC, NUP88, CYB5B, ZNF185, ATXN1L, TICRR, CACNG4, IRX5, MCM6, ARHGAP11A, MDC1, KIF11, GVQW3, ZNF804B,
DPH3, TRAM2, FBP1, INIP, MCM10, GPD1L, RIPPLY3, NDUFB6, ZNF587B, DOCK10, KCTD20, ADCY1, SNX24, DNAJC9, SUPT4H1, TEX261, LPGAT1, MAP3K4, MLH1, RAD51AP1, ZNF486, CRCP, GNL3L, FANCA, HIF1A,
RACGAP1, FAF1, EEF1A1, TENT5C, PDCL, KANSL1, HNRNPM, ZNF506, ABCB7, CMBL, MBTPS1, CCT5, SMAD6, PLCD4, NUSAP1, LYRM4, GALP, COCH, NOP9, NONO, ASPM, SRSF3, KIAA1958, ZNF772, SYNM,
KRTAP11-1, PARD3, COMMD2, TMEM131L, PBX1, ERC1, RFWD3, LMNB1, TAF3, SYTL5, CORO7-PAM16, PRPF4, NAALADL2, FXR1, NUP93, YBX1, NUP160, ZNF93, ZWINT, ACAD11, TET1, CDH18, UNC119B, PRKX, UXT,
E2F7, TTF2, UBE2T, SLC25A21, MTMR4, ERMP1, NUP188, NCAPD3, CBX5, MPHOSPH9, ZNF227, CCNYL1, NCKAP5, EIF4A3, DERA, KPNA2, BAG3, ZNF112, GRHL2, CRTC3, CEP85, ASAP2, EWSR1, CDC27, PTGR1,
ILF2, SMTNL2, PDE5A, REG4, P2RY2, UFD1, GRB14, RBSN, TERF2, WDR5, TET3, C2CD3, SYT12, LYPD6, CHD7, UBP1, ASF1B, NRP1, TEAD1, CSGALNACT1, YEATS2, TRAPPC10, USP32, POLE2, DNA2,
VMP1, IFT122, LYPD6B, CENPL, PXMP2, PDCD6IP, AK7, TRIM32, POLE3, ELF4, IQSEC1, ERI1, H2AZ2, TDRD1, FOXN3, MRPS23, TRIP13, UBXN2B, ZNF551, FEN1, ZNF226, ARMC8, LHX1, SOBP, ANP32E,
CKLF, SLF1, NEIL3, NARS1, RSPRY1, PIN4, AURKA, FERMT2, TXNL1, ABLIM3, DTL, SPIDR, KLHL36, PIP4K2A, RAD51C, HAS3, DMAC2L, MRPL37, TUBGCP3, STIP1, WWC2, FANCE, HELLS, PAPSS2, TFPI,
RAB30, TOP2B, CDC45, POLA2, HPRT1, NNT, CRYBG1, SHCBP1, PLBD1, ZBTB5, STXBP4, PRKCA, FUT9, SAP30BP, PTPN3, RBM4B, GRB10, CSTF2, GRB2, CEP55, CPT1A, BUB1B, SEC23B, FOXM1, APOOL,
TIMELESS, SLC6A6, SORT1, ZNF626, NSD2, GMNN, SYNJ2, TOX4, ANKRD40, POLH, CSNK2A2, PPARA, PHKB, IRS1, ZNF223, NOLC1, TCEAL4, DDB2, ATIC, SEMA3C, PAICS, SH3BP5, IGSF9B, TM7SF3, ZNF548,
ZNF445, CNTRL, IARS1, AAGAB, GPR87, SLC35E1, SYNPO2, RFC4, SPECC1, EIF3B, ZNF395, UTRN, C9orf78, MED13L, MB21D2, DHTKD1, GINS4, DCAF7, SRGAP2, METTL6, IPO9, INTS4, EME1, MCM8, UBE4A,
DYNLL2, PRIM2, ZNF564, UBE2Z, HIRIP3, SGO1, ZNF286A, CYB5R4, CDK1, ITGAV, KIF23, DDIAS, KYNU, FOSL2, PCNX4, CLEC3A, PCNA, METAP1, ELAC1, GPAM, UPF3B, SLC25A43, PTPRJ, ANKRD44, CADM1,
LONP1, KIF14, SMYD3, TAF5, KIF15, E2F2, OTULIN, EIF4H, PBK, PRPSAP2, RBM15, SPDL1, HDIP1, DNAJB11, RFC2, KMT2A, PCLAF, BUB1, HAUS4, EPHA3, FHL2, THADA, GART, LTO1, ZNF280C,
MED12L, KIF4A, CAV1, XPR1, C18orf54, PLAGL2, FAM120A, MRPS16, ZNF37A, RPS6KA3, RPS6, ZNRF1, BBX, QNG1, SEMA5A, CDKAL1, ARHGAP19, CCNB2, ATP7A, MYH10, IFNAR2, STMN1, SLC31A1, HAUS8, CTPS1,
SAP30, CRTAP, FUT8, BUD13, UHRF1, XRCC6, ZNF235, CENPA, TUBGCP4, GLYAT, ARHGAP10, SP8, RNASE3, NASP, NCAPH, CDCA3, SPAG5, TRMT2B, EPHA7, HPS3, COL4A5, EMSY, SHISA9, PHKA1, DPEP2,
LRCH3, PRIM1, NCAPG2
